Gene set: JAM2
Species: Homo sapiens
Database: Harmonizome dataset LINCS L1000 CMAP CRISPR Knockout Consensus Signatures
Description: junctional adhesion molecule 2. This gene belongs to the immunoglobulin superfamily, and the junctional adhesion molecule (JAM) family. The protein encoded by this gene is a type I membrane protein that is localized at the tight junctions of both epithelial and endothelial cells. It acts as an adhesive ligand for interacting with a variety of immune cell types, and may play a role in lymphocyte homing to secondary lymphoid organs. Alternatively spliced transcript variants have been found for this gene. [provided by RefSeq, Jul 2012] (NCBI Entrez Gene Database, 58494)
Link: https://ncbi.nlm.nih.gov/gene/58494
Set type: gene perturbation
Association: gene-gene associations by differential expression of gene A following perturbation of gene B
Measurement: gene expression by L1000 assay

Increased expression (249):
JCHAIN, RPS4Y1, SSBP2, KDM5D, CXCL14, OLFM4, CYP1B1, MMP7, PRPF4, VCAM1, ZBTB18, EIF1AY, PTGS2, PAK1, VTCN1, PCP4, CDC42EP3, RPA3, TMEM158, SLC3A1, TXNDC9, MAD2L1, LOXL1, NTS, DACH1,
SSX2IP, LTF, TPSAB1, CLGN, INSIG1, CPB1, GLOD4, NRGN, POLE2, DDX3Y, MYBL1, DCXR, CASP10, SCN3A, TIMM9, GREM1, NMU, ALCAM, HBB, AKR1C3, ENO2, PITX3, FCER1A, MCUB, HMGN4,
PPA2, HDAC9, GCA, SLC15A2, THAP12, UCHL1, CRYM, IPO13, SCGB1D2, POLE3, PF4, LEPR, TMEM14B, PRKAR2B, ZNF217, LST1, ITGAE, SERPINE2, PRKACB, CEBPA, GBE1, DLGAP5, FST, TMEM38B, TSPYL5,
DCK, REG3A, APMAP, TMA16, FZD6, HBD, CDC7, HADHA, FASN, ENPP4, LSM2, ELOVL6, CHI3L1, CCNB2, CEP15, NPM3, PTMS, PSPH, FRZB, LBR, SYNGR3, LSM5, CENPU, RNASE2, TCEAL9,
TMEM106B, COL6A2, ITGBL1, FXYD2, SELENBP1, SUV39H1, CDT1, MYB, USP9Y, FGFR3, LY75, CLC, BTBD2, HS2ST1, MFHAS1, ECT2, MT1F, SLCO4C1, BIRC5, LOC283683, CR2, DPEP1, OIP5, FBXO5, MANSC1,
SLC5A6, CCNF, ORC1, LSM4, TRAPPC3, DPM3, ATF1, DEFA5, PLEKHF2, EIF4E, ZNF329, RSBN1, RAD51AP1, ZNF580, COMMD8, SPC25, CD300A, CTSK, DHCR7, CXCL3, CYP4F3, ITGB3BP, GUCY1B1, CDKN1B, POLD3,
FBP1, HDHD3, TEX30, ZDHHC4, OGFOD3, PPBP, TGFB1, KRCC1, SQOR, ALOX5, SNCA, FOXM1, CHEK2, P4HB, GINS1, G3BP1, RNF43, RLIG1, QDPR, DPYD, TK1, PIMREG, ATP2A3, GCHFR, FADS1,
TTTY15, BBLN, BEX1, EPHA4, TCEAL1, PRIM1, REG1B, ACSL4, APOBEC3G, GPNMB, NEIL3, AOC1, MZB1, EAF2, COXFA4, CUTA, P4HA1, KIF20A, ACSM3, KAZN, EFHC2, TENT5C, BASP1, ITGA4, NREP,
NEK2, MOXD1, ZCCHC10, LGR5, P4HTM, CRIP2, FRAT2, S100A8, TMX4, TTC33, VEGFB, RNASE6, MOK, RMI1, PPP1R3C, SOCS5, DNAJB14, CYB5A, CXCL6, NPTX1, GTF3A, GGT1, SAMSN1, PARPBP, ZNF124,
HLA-DOB, PRG2, CENPX, CDH6, HTRA1, STXBP2, BEX3, RTN3, TOR3A, PTTG1, GALNT3, DGKZ, FCN1, ABCC4, CTSD, GSPT2, LSM6, DHCR24, AMD1, PLA2G4A, NIBAN1, H1-10, DUT, RNASEH2B

Decreased expression (249):
COG7 FN1 IFI27 NPIPB3 RGCC KLF6 XIC ABLIM1 HSPB8 ATP6V1D MTUS1 TNFAIP3 ISG15 ABCG2 EIF2S3 OAS1 ALDH1A3 FOXO1 AKR1B10 MGP CXCL13 DHRS2 TTN ABAT SPRR3
RFTN1 PEG3 HSPA1A ZNF91 SMC1A NEAT1 EMP1 MVP FABP4 PDZD2 IL6ST HMOX1 OXA1L HMBOX1 MYBPC1 RASSF2 WDR7 MCL1 ZKSCAN1 MIR22HG MYOF USP9X CDKN1A IKBKE TENT5A
IFI44L DNAJA1 SASH1 PMAIP1 ASAP1 CD14 IFITM3 PEG10 MAF TBC1D8 SPRR2B AKAP9 PTK2 CAV2 SIRT3 RBMS1 FOSB FABP5 SERPINB5 PRSS23 LAMB3 WASHC4 MCM2 LAMA3 MEG3
MX1 CNTN1 CD163 TNFRSF10B TRIM22 OSBPL1A SAMD9 FHL2 DUSP4 VWF ACTA1 ELL2 SHTN1 DOCK9 SLC7A11 PXDN ATF3 LGALS3BP HSPH1 SMARCA1 PKD1P1 CUX1 IFI6 CD93 RHCG
PODXL TIMP3 SRSF5 CXCL8 ANXA3 PIEZO2 PLK3 COL9A3 POLDIP2 TGM2 ZMAT3 H2BC5 COBL TNNC1 MYC ZNF160 CRK TGFBR2 ADAM10 OAS3 NCAM1 EIF5 KRT17 SOX4 BST2
PMEPA1 SPARCL1 KLHL41 RGS5 TUBB2A KRT13 C1QB SULT1A1 FILIP1L APOLD1 RAB1A PLIN3 NPIPA1 HSP90AA1 C1QA S100A11 AHSA1 SOWAHC RHOBTB3 MATN2 MYL1 ASPH RSL1D1 SNHG14 TMEM100
SNAI2 EZR IGF2BP3 ID3 CRNN NT5C2 TAOK3 ABCC3 RBM39 PLEK2 PTHLH AREG GDE1 OAS2 ITPKB MAGEA3 TNNC2 PUDP KLF9 JAK1 ACTA2 NFKBIA ARHGAP17 SPATS2L PNN
SGK1 H2BC12 WNK1 EPB41L3 ZNF185 RNASET2 F13A1 CDA UBE2H MAFF MPHOSPH8 ANO1 LPP SEMA3B PLA2G2A S100P TMCC1 PPP1R15A IL36G ACTN2 AKAP12 HOPX ECM1 GREB1 FMO2
ARHGDIB LHFPL6 SLC2A5 JMJD1C MAGED2 DST GTF2H3 ITGA6 GPRC5A KLF4 HEATR1 ZC3HAV1 RELB SLCO2B1 DDX21 KYNU TMEM135 IRS2 GCNT3 NRCAM MICAL1 MID1 PARP12 VDAC2 FLT1
PTPRE ITM2C CTSC SFRP4 FLRT2 CTTN EGFL6 ACADL OPN3 KLK10 TMPRSS11E CDH5 MUC5B ME1 RSRC2 TRIM16 FSTL3 THBD VCL MET ZDHHC6 SERPINB9 COG5 SLPI
